# Diphenidol

Organism: Homo sapiens
Source: Enrichr library LINCS L1000 Chem Pert Consensus Sigs
Set type: genes differentially expressed after treatment with a drug or compound
Resource: https://maayanlab.cloud/sigcom-lincs/#/Download

Up-regulated or higher (242):
MED24 FOLR1 AKR1C2 C1RL APOC3 LAMC1 ARHGEF6 RASGRP1 JUP SMC2 SVIL GLUL ELL2 ASPH MNS1 NIPSNAP2 APOBEC3B PDGFC PGD FGF13 SRSF1 TXNIP ATP5MC2 ACTN1 HLTF
DAPK1 FAM13A AHSG B2M NRN1 TARBP1 SORBS1 SCN3A ARHGAP15 MYH11 NUP85 PELI2 MAMLD1 AFP FAM111A SPATS2L CRYBG1 F3 COMT MT1G AK4 CCND2 CASP4 PSMD3 PTGES3
ALDH1A1 CSGALNACT1 TMOD3 APOH VWA5A OGA MBTPS1 SIRT3 TPSAB1 PLEKHB1 CHEK1 HIPK3 NUSAP1 HSP90AA1 SLC2A3 ANXA1 CETN2 WAC PSCA EGF LTA4H AKR1B10 HLF GABRP PCDH9
KRT5 DAZAP2 CRYL1 PAN2 SPTBN1 FABP7 MYLK ECHS1 SLC7A7 BAG3 COL15A1 CXCL10 NME4 TM4SF1 CFI MGAM FAM171A1 GSN TMPRSS2 CSTA S100A7 CIAO3 SLC37A4 CASP10 DEFB1
LETMD1 PDZK1IP1 KRT15 UPF2 NMB MYB IL2RG SMARCA2 DLST E2F2 COX15 HSPD1 BCR PERP LCN2 FOXG1 CLCA2 RFC2 UCHL1 CDH3 IGFBP3 LMO4 TNFSF10 SLC15A2 CD48
FAIM RARRES1 RALB ENO1 FOXC1 CES1 SEMA3C PLBD1 ADAM10 NQO1 ELF3 SLC25A14 CX3CL1 MED6 YWHAZ ACTG2 NPC2 IGFBP5 TSPAN8 JUNB SERPINA3 AKAP7 PRKCA SRPX TSPO
VTCN1 DDB2 MGP SNX10 MYCL GSAP IPO7 ICAM1 SPP1 ACSL3 AKR1C3 METRN CORO2B GFAP NIPSNAP1 LYN OAT EFNB2 MDFIC KYNU IGFBP2 BHLHE41 ALDH3A1 MAPK1 STEAP1
DRC9 SUN1 DDOST BTN3A1 FGFR3 ATF3 MSRB2 CNN1 MAGEA6 LTF ATP2B4 CD59 TGFBI SELL CHPT1 COQ8A YME1L1 WWOX UBE2C APOL3 HSPA6 MNAT1 MEIS2 MAN1A1 MRPL40
APOA2 FZD6 CTSS HLA-DQA1 MRTFB ABI1 ALOX5 TMOD1 AKR1C1 ELOVL5 ADD3 MECOM NR2F1 SCD CRISP3 CHCHD2 BCLAF1 CASC3 EHBP1 GSTP1 ERAP2 LGALS2 ITGA6 CRELD2 KIF14
BATF3 EPHA3 ARHGAP12 DHRS2 EIF4A3 CDK2AP1 DNMBP GDI2 HAUS4 GSDMB APOD EIF3D TNFAIP2 DEPP1 KDM3A TPSB2 ALDH3B1

Down-regulated or lower (249):
ZNF43, TMEM176A, EHD3, ELOVL1, SNAP25, PRPF4, DNAJC12, GPR137B, CST4, CALCA, IGFBP4, DCLK1, CAMK2N1, LY6E, RRBP1, SYT1, ADO, SDC1, SAMSN1, TYROBP, BCAS4, MEST, IL20RA, MAB21L2, ZNF331,
SLC39A8, WASHC5, VCAM1, TFF3, KDM5D, CHGB, NPTX2, FGFR2, LMO2, SLC30A1, DKK2, STK39, TIMM9, RNASE1, TXNDC9, ANOS1, GATAD2A, ESR1, SLC38A1, LPAR2, EPS15L1, CGA, NDUFA3, PDGFRL, NEFH,
CEACAM7, RGS13, NELL2, CDH11, FABP4, TNNC2, BEX1, PLIN2, NIT1, SLCO3A1, ABCG1, RTN2, POLR2I, LPAR1, PIEZO2, STMN2, RBM34, CUTA, NNMT, TNNT1, THBS1, NOTCH1, EZR, LAMP5, JUND,
CADM1, RELB, ENPP1, DNAJA3, NVL, AQP3, FRZB, TMEM176B, GCH1, SCUBE2, RFTN1, ACTA1, EGLN3, SUPV3L1, DLK1, BRD4, HSPB8, KDR, HYOU1, RABAC1, SERPINB2, ZNF83, MYBPC1, ENOPH1, PDLIM5,
PPBP, ZNF329, CTBP1, ABHD6, RBM6, MS4A1, GNLY, KIF1A, ERVMER34-1, NPAS2, RGS3, GULP1, DAXX, MB, HMGCS1, TPBG, EXT1, RUNX3, PEG3, SNX7, L1CAM, PROCR, ITGB2, IFI27, FBLN2,
TIMM13, PDGFD, LPCAT1, PHACTR2, CD22, FCHO1, LDOC1, CSK, ASPN, INA, FUT1, UBR4, ASS1, SERPINB9, RET, ADIRF, CLEC3B, TTC39A, ARNT2, FZD10, HMOX1, PFDN4, TCTA, DLC1, LRP8,
PRKCH, RETREG1, AHNAK2, ISYNA1, OLFM1, PAPSS2, RAB8A, GPX7, CYB5R2, TIMP2, GREM1, GAL, CPE, FADS2, SPON2, SEZ6L2, SGCB, PLAAT3, MTCL1, SRD5A1, KCNK3, BHMT2, BGN, FSTL1, GSPT2,
MYO1D, DEGS1, ADGRG2, ATP2A3, SCGB1D2, NUAK1, CACNA2D2, PLEKHA5, MTRR, KRT23, THBS2, CCL4, WASF1, FBN2, LEPROTL1, AMOTL2, EEF1A2, CHRNA3, PNKP, COX7A1, CXCL14, NFATC3, ABCA3, BMP4, TNFAIP6,
MGLL, DUSP11, REEP1, GFRA1, ISG15, NAT1, SLCO4A1, CST1, MAP9, PTS, ZNF586, ACADVL, MLPH, DAAM2, ARMCX1, ADCY9, CNPY3, NEFM, S100A14, NKAIN1, CDC25B, PCSK6, SCGB2A2, CD36, HOPX,
DDAH1, CD79A, OLFML3, MGAT2, TFF1, HBB, WWC3, VAMP1, AMPH, CYP26B1, PPP1R16B, CAMSAP2, MFAP2, FBP1, SOWAHC, RGS5, RARRES2, MUC5B, TENT4A, HOMER2, ZNF544, OLFML2A, CA12, INHBB
